Set: Insulin 3989 human GSE22309 sample 3370
Species: Homo sapiens
Database: Enrichr library Drug Perturbations from GEO
Study: GSE22309
Set type: genes differentially expressed after treatment with a drug or compound
Resource: http://www.ncbi.nlm.nih.gov/geo/

Up-regulated or higher (308):
SMARCA5, AKR7A3, HAVCR1, CASP3, NRIP1, MAP2K3, YWHAZ, HLA-DPB1, NECAP1, SLC7A5, IRF2, RNMT, LOC100132430, SPRY2, THBD, FOXO1, SLC1A4, EIF1B, ETF1, RRP1B, BTG2, MT1M, MT2A, TOB1, HNRNPA0,
ZFP36, DYNLL1, PAM, IER2, GRAMD4, H3P6, TSC22D1, PCF11, SMAP1, ETS2, ID1, MYC, DYNLT1, IER3, AMD1, TWF2, TRMU, SERP1, POLB, SMAD7, GPN1, SEC61B, MAFF, APOD, IL12B,
HSPB1, RAB21, MYH6, MYOG, SECISBP2L, HMGCS2, RYBP, ARHGAP12, DDR1, ATP2B3, NT5C2, EGR1, TRA2B, NPHS1, ZBTB43, PDE4D, USP8, PPP1R3C, H1-10, CRK, KIAA0485, ITIH4, TBL2, ATXN1, CHSY1,
ZBTB16, CCL17, BUB1, IGFBP5, EGR2, MYOD1, RANBP1, PSME4, CPNE3, SH3BP5, UTP18, MAD2L1BP, SDC4, CDC42EP3, DKFZP586I1420, GABARAPL1, PMS2P5, BAZ1A, DDIT3, DLG5, HMOX1, NCOR2, DDN, SLC39A6, SNRK,
PEX13, SLBP, HNRNPCL1, CD55, PRNP, ZFP36L1, G0S2, RNF114, SGK1, GADD45A, MT1F, ZP3, SMAD1, SRSF5, MT1H, RANBP2, CLDN3, SRSF3, LAPTM4B, MECP2, MT1A, FOS, ANGPTL2, UBA2, DNAJB1,
USP2, PMP22, PTPRA, SMAD3, RARA, SCAF11, ESRRG, RND3, NFE2L2, LOC643287, VEGFA, TBCC, ITGAE, MIR22HG, SERTAD2, QKI, AZIN1, MT1E, SLC25A36, TMEM47, CSN1S1, PITX1, MBNL1, SH3GL1, EGR3,
MAB21L1, PER2, RBM12, ATP7A, IL1R1, XBP1, UBE2G1, HDAC4, RRAD, CDKN1A, KCNH1, MT1B, DEGS1, MAPK1IP1L, CACNA2D1, SF3A3, OSER1, MT1X, ZNF85, PNO1, CSRP3, SLC22A5, ZNF284, DCTN6, LAMA2,
IFRD1, DUSP7, AQR, ANKRD1, MFGE8, HOXA1, SRP19, SPEN, JUNB, PTP4A1, DAG1, AMOTL2, HACD2, MAP3K14, HNRNPA3, WHAMM, CAMSAP2, DGKD, SEC24A, LOC728931, YTHDC2, ZMYM4, CRY1, NFIL3, COL15A1,
FAM216A, MYOC, NAB2, EIF4A1, DUSP14, NFX1, KLF10, BACH1, ADARB1, PSMA1, BHLHE40, EYA4, TRIB1, ORC3, PPP2R5A, LMO7, PSMG1, SCHIP1, CEBPG, CTR9, SYNCRIP, SCARB2, ARFGAP2, ATP1B1, LRRFIP1,
CTSV, PPRC1, PLIN2, ST3GAL5, ASPH, MPPED2, CALM1, BICRAL, TMEM97, SP3, DCUN1D4, RBM3, SLC7A6, KRAS, PKIG, PPM1D, YWHAQ, TECPR2, CRIM1, TSTD2, ZNF189, TEP1, RCAN2, MDC1, KIAA0232,
PDGFA, MFAP3L, MYL6B, H1-0, PDPN, LPP, NEDD4L, TSPAN8, ID2B, SIK1, MAP4K5, HBEGF, SERPINB1, STBD1, TNFRSF1A, CALM2, PTGES3, APOBEC3F, PFN2, PLA2G4C, ZNF274, RRAS2, JUN, DUSP1, RGPD8,
RHOBTB2, NID2, PIK3R1, CD164, FKBP5, PNISR, NR4A3, DHRS3, FAM8A1, GLRX, ACTG1, CCN1, TSNAX, NR4A1, COL4A4, NAB1, NDUFAF1, PRRX1, HES1, CEP350, GAGE3, ABCA5, DNAJB5, DDX5, CAMK1G,
RHOB, SFMBT1, PPWD1, VAMP7, PDE4B, HBP1, DHCR24, CBX6

Down-regulated or lower (292):
PASK, CAV1, HAS2, COL3A1, RYR3, SLC35E2A, SELL, MSL3, SEL1L3, CBR4, CEBPD, ENTREP1, LDAF1, ABCA8, ATG14, H2BC5, YWHAE, S100A9, LCP1, GBE1, GATM, RBM5, MAGEB2, TRIP10, IGHG4,
HBD, CCN2, CEP57, NRGN, PHKA1, COL1A2, LYZ, COX20, SNRNP70, TUBA3C, RPIA, RALBP1, TLR5, MDN1, EPB42, NEUROD1, SEC14L5, RPS27A, FAM53B, PF4, LYL1, CD37, TXNIP, CREB3L2, PNPLA6,
MARCKS, LPAR1, KDM3A, CAPG, IARS2, PCSK1, KCNK1, S100A8, TTC3, HBG2, MIA2, MLLT10, USP33, IGKC, NNT, WBP1L, CALU, DDIT4, SPAG9, ACTN3, DDHD2, TRRAP, ATP11B, PTOV1, WDR7,
PTPN20, TLE1, NBPF9, TTI1, TUBA1A, RRAGD, NME2, RBP1, DARS1, MXRA5, KLF9, MSN, PIKFYVE, VRK1, FZD7, BAG1, CANX, UBC, GLS, CADM1, PPP1R15A, PER1, PDZRN3, VOPP1, IFI16,
DOP1B, LUC7L3, AGAP1, GCFC2, PDK4, PTOV1-AS1, ZFYVE9, DOCK4, EDDM3A, TUBA4A, NDUFB1, IMPA2, SORL1, KLHL21, CLU, MSTN, NEK4, MPP1, KIAA0492, NR3C2, UNC13B, PKP2, IGFBP4, CD24, FTH1,
NFE2L1, HSP90AA1, TAF10, TSPO, HBA1, SEMA3C, PARVB, KLHL9, IRS1, CDK14, ANXA1, FNBP4, ARHGEF7, DLEU1, VNN2, HCLS1, BTG1, FCGR3A, PTPN4, PABPN1, P4HA2, NRAS, RPS18, NFKBIA, MNDA,
CCDC6, LOC100132688, PRR5-ARHGAP8, AKAP9, ATP5PO, SLC5A3, NUDT13, CBX1, GSTT1, PGM5, CRLF3, PSAP, TBC1D9, ARID5B, LUM, MICB, DHX29, NR1D2, LYN, CERS6, BSG, BCL10, TMEM131L, SRGN, LMOD1,
ZMPSTE24, PPBP, PLXNC1, CSRP2, LMO1, ZHX3, CTDSP2, TARP, RSRP1, LY86, TRIM58, GSK3B, ERLIN2, NEO1, NR2F2, AUTS2, DSTN, SKIC3, FTH1P20, BCAS2, KIFAP3, FSTL1, MAOA, NEAT1, LGALS3,
H2AC6, TPST1, KIAA0319, SSX6P, HDAC9, RETREG3, SMC4, HLA-C, ACTN1, KIAA0509, LCMT2, ALDH5A1, SNX2, NMI, DLK1, HDLBP, PLIN1, PHF8, VAMP8, OXA1L, CITED2, ADCY9, STK24, SMIM8, RPS12,
DYRK2, AOPEP, CREBBP, CLEC3B, RPLP2, SIX1, AKAP1, FBN1, NLGN1, KIAA0894, SEC24B, MROH7, PLAGL2, ENTREP3, PPOX, DAAM1, CD96, SACS, FOXO3, UCP3, GCH1, CLK1, RBM6, TYROBP, LDHB,
NR1D1, NLRP1, CNN3, TBC1D8, RNF44, PCBD1, GPSM3, RNPS1, MTMR3, RAPGEF2, AIP, MYCBP2, DUSP10, TLR2, ATP5MJ, MLEC, SECTM1, LILRB3, KAT6B, RAB31, UCP2, TDRD3, NOVA1, BNIP3L, YIPF3,
ACTA2, MAP3K12, PRKAB2, HIPK1, MLLT11, ATP5PF, MYF6, EVI2B, SIAH2, PLCL1, TMSB4X, CLEC16A, CTSD, LOC150776, SPRYD7, BCL6, MCL1
